# Plicamycin_NCI-H2122

Organism: Homo sapiens
Source: Harmonizome dataset Tahoe Therapeutics Tahoe 100M Perturbation Atlas
Set type: drug perturbation
Association: gene-drug perturbation associations by differential expression of gene following drug perturbation
Measurement: gene expression by RNA-seq

Plicamycin perturbation in NCI-H2122 cell line (Tahoe Therapeutics)

Increased expression (100):
- NDRG1 (N-myc downstream regulated 1)
- NAMPT (nicotinamide phosphoribosyltransferase)
- ZNF292 (zinc finger protein 292)
- PDE4D (phosphodiesterase 4D)
- ERRFI1 (ERBB receptor feedback inhibitor 1)
- RBM39 (RNA binding motif protein 39)
- HOOK2 (hook microtubule tethering protein 2)
- SEMA3A (semaphorin 3A)
- FAM13A (family with sequence similarity 13 member A)
- RB1CC1 (RB1 inducible coiled-coil 1)
- KMT2C (lysine methyltransferase 2C)
- PGK1 (phosphoglycerate kinase 1)
- KDM3A (lysine demethylase 3A)
- JARID2 (jumonji and AT-rich interaction domain containing 2)
- EGFR (epidermal growth factor receptor)
- HIF1A (hypoxia inducible factor 1 subunit alpha)
- TRIO (trio Rho guanine nucleotide exchange factor)
- RNF145 (ring finger protein 145)
- CTNNA1 (catenin alpha 1)
- PDLIM5 (PDZ and LIM domain 5)
- MYH9 (myosin heavy chain 9)
- GOLGA4 (golgin A4)
- ELL2 (elongation factor for RNA polymerase II 2)
- ANKRD12 (ankyrin repeat domain 12)
- P4HA1 (prolyl 4-hydroxylase subunit alpha 1)
- HELZ (helicase with zinc finger)
- HSP90AB1 (heat shock protein 90 alpha family class B member 1)
- ASPH (aspartate beta-hydroxylase)
- UBR5 (ubiquitin protein ligase E3 component n-recognin 5)
- ESYT2 (extended synaptotagmin 2)
- MCL1 (MCL1 apoptosis regulator, BCL2 family member)
- DTNA (dystrobrevin alpha)
- CDC73 (cell division cycle 73)
- RYBP (RING1 and YY1 binding protein)
- ADAM17 (ADAM metallopeptidase domain 17)
- ZMYM2 (zinc finger MYM-type containing 2)
- TIMP3 (TIMP metallopeptidase inhibitor 3)
- PDPK1 (3-phosphoinositide dependent protein kinase 1)
- DSCAM (DS cell adhesion molecule)
- KMT2E (lysine methyltransferase 2E (inactive))
- AKAP13 (A-kinase anchoring protein 13)
- CADM1 (cell adhesion molecule 1)
- PPP6R3 (protein phosphatase 6 regulatory subunit 3)
- FN1 (fibronectin 1)
- IQGAP1 (IQ motif containing GTPase activating protein 1)
- PUM2 (pumilio RNA binding family member 2)
- ZEB1 (zinc finger E-box binding homeobox 1)
- TPD52 (tumor protein D52)
- FHIP1A (FHF complex subunit HOOK interacting protein 1A)
- GNPDA1 (glucosamine-6-phosphate deaminase 1)
- MYCBP2 (MYC binding protein 2)
- UBA6 (ubiquitin like modifier activating enzyme 6)
- ROBO2 (roundabout guidance receptor 2)
- RSRC2 (arginine and serine rich coiled-coil 2)
- IPO7 (importin 7)
- ROCK1 (Rho associated coiled-coil containing protein kinase 1)
- TNS3 (tensin 3)
- BRWD3 (bromodomain and WD repeat domain containing 3)
- INSIG2 (insulin induced gene 2)
- PTPN12 (protein tyrosine phosphatase non-receptor type 12)
- RBM33 (RNA binding motif protein 33)
- TRA2A (transformer 2 alpha homolog)
- APP (amyloid beta precursor protein)
- B4GALT5 (beta-1,4-galactosyltransferase 5)
- HIVEP2 (HIVEP zinc finger 2)
- MDM2 (MDM2 proto-oncogene)
- PLOD2 (procollagen-lysine,2-oxoglutarate 5-dioxygenase 2)
- IRS2 (insulin receptor substrate 2)
- RTN4 (reticulon 4)
- CNOT2 (CCR4-NOT transcription complex subunit 2)
- SEMA4B (semaphorin 4B)
- CSDE1 (cold shock domain containing E1)
- ACTN4 (actinin alpha 4)
- RAD51B (RAD51 paralog B)
- TXNIP (thioredoxin interacting protein)
- CCNY (cyclin Y)
- NPEPPS (aminopeptidase puromycin sensitive)
- HNRNPU (heterogeneous nuclear ribonucleoprotein U)
- RBM25 (RNA binding motif protein 25)
- USP9X (ubiquitin specific peptidase 9 X-linked)
- USP53 (ubiquitin specific peptidase 53)
- BTG1 (BTG anti-proliferation factor 1)
- SETD5 (SET domain containing 5)
- DNAJC5 (DnaJ heat shock protein family (Hsp40) member C5)
- AFF4 (ALF transcription elongation factor 4)
- PRRC2C (proline rich coiled-coil 2C)
- EEF2 (eukaryotic translation elongation factor 2)
- GLS2 (glutaminase 2)
- PHF21A (PHD finger protein 21A)
- PRRC1 (proline rich coiled-coil 1)
- TENT2 (terminal nucleotidyltransferase 2)
- MATR3 (matrin 3)
- MGAT5 (alpha-1,6-mannosylglycoprotein 6-beta-N-acetylglucosaminyltransferase)
- PTPRJ (protein tyrosine phosphatase receptor type J)
- USP3 (ubiquitin specific peptidase 3)
- ANKRD17 (ankyrin repeat domain 17)
- NAV2 (neuron navigator 2)
- LRCH3 (leucine rich repeats and calponin homology domain containing 3)
- GRB10 (growth factor receptor bound protein 10)
- ANKRD11 (ankyrin repeat domain 11)

Decreased expression (100):
GAPDH, MUC16, STAT6, TMSB10, TPT1, POTEF, AKAP12, SLC38A1, RPS16, KRT17, SEMA3C, FTL, MT2A, RPLP0, IGFBP3, S100A9, LMO7, RPL35A, TPM4, CD55, RPL37A, RPL15, HSP90AA1, RPS20, SERPINE1,
S100A6, RPL31, ACTG1, RPS12, INPP4B, RPS6, RPS25, SVIL, CEACAM5, RPL12, RPS19, RPL28, KATNBL1, ABHD17C, CAPN2, STC1, RAB7A, RPS27A, DLG1, MYO1E, RPS3, PABPC1, TM4SF1, RPL19, BACE2,
TJP1, RBM47, IGF2, RPL37, ANXA2, PITPNC1, CEMIP, CLIP1, BCAR3, NABP1, NACA, ERBIN, RPL26, RPS14, RPS29, DOCK4, ATOSA, RPL23, RPS8, RPL36, CSTB, HLA-B, LAMC2, RPS5, RPS24,
ERGIC1, TBC1D15, TMOD3, RPL11, JMJD1C, RPLP1, P4HB, SIPA1L3, PLCB1, EIF4A1, RPS17, ANXA1, RPLP2, MBD5, ECE1, HDAC9, EZR, WNK1, ITGA2, RPS23, RPS11, SERPINA1, RPS13, RACK1, RPS27
